CRCGN016_MCF10A.WT.HP_24H:D17
Homo sapiens, Harmonizome dataset Carcinogenome Chemical Perturbation Carcinogenicity Signatures

2-ethyl-2-hexenal 33.32 um perturbation at 24 h in MCF10A.WT.HP (Carcinogenome)

Set type: small molecule perturbation
Association: gene-small molecule perturbation associations by differential expression of gene following small molecule perturbation
Measurement: gene expression by L1000 assay

Increased expression (5):
WFS1, NR3C1, WIF1, MEF2C, DENND2D

Decreased expression (9):
HACD3, TIMP1, TENT4A, LSM5, GTPBP8, MT1X, OXA1L, LDHD, TENT2
